# CPC012 HCC515 6H-BRD-K78559095-10.0

Organism: Homo sapiens
Source: Enrichr library LINCS L1000 Chem Pert
Set type: genes differentially expressed after treatment with a drug or compound
Resource: https://clue.io/

Up-regulated or higher (59):
- SSTR3 (somatostatin receptor 3)
- SLC22A1 (solute carrier family 22 member 1)
- BNC2 (basonuclin zinc finger protein 2)
- ATP2C2 (ATPase secretory pathway Ca2+ transporting 2)
- DICER1 (dicer 1, ribonuclease III)
- FXYD5 (FXYD domain containing ion transport regulator 5)
- PKLR (pyruvate kinase L/R)
- PTMA (prothymosin alpha)
- ATP2B2 (ATPase plasma membrane Ca2+ transporting 2)
- ARHGAP33 (Rho GTPase activating protein 33)
- H3C8 (H3 clustered histone 8)
- EFCAB11 (EF-hand calcium binding domain 11)
- LEPR (leptin receptor)
- RIMS2 (regulating synaptic membrane exocytosis 2)
- EPHA3 (EPH receptor A3)
- ADRA2B (adrenoceptor alpha 2B)
- HDGFL3 (HDGF like 3)
- MACF1 (microtubule actin crosslinking factor 1)
- UGGT1 (UDP-glucose glycoprotein glucosyltransferase 1)
- NPEPL1 (aminopeptidase like 1)
- CLCNKB (chloride voltage-gated channel Kb)
- PPP1R14B (protein phosphatase 1 regulatory inhibitor subunit 14B)
- ATRAID (all-trans retinoic acid induced differentiation factor)
- SIKE1 (suppressor of IKBKE 1)
- CCHCR1 (coiled-coil alpha-helical rod protein 1)
- MAP3K12 (mitogen-activated protein kinase kinase kinase 12)
- ITCH (itchy E3 ubiquitin protein ligase)
- EIF1AX (eukaryotic translation initiation factor 1A X-linked)
- C1QA (complement C1q A chain)
- HSPA13 (heat shock protein family A (Hsp70) member 13)
- AKR1C1 (aldo-keto reductase family 1 member C1)
- FERMT2 (FERM domain containing kindlin 2)
- LHCGR (luteinizing hormone/choriogonadotropin receptor)
- AGL (amylo-alpha-1,6-glucosidase and 4-alpha-glucanotransferase)
- SLC3A2 (solute carrier family 3 member 2)
- KCNK7 (potassium two pore domain channel subfamily K member 7)
- RGS5 (regulator of G protein signaling 5)
- PTH (parathyroid hormone)
- EPAS1 (endothelial PAS domain protein 1)
- ATXN7L1 (ataxin 7 like 1)
- SOX11 (SRY-box transcription factor 11)
- PLXNA1 (plexin A1)
- BCLAF1 (BCL2 associated transcription factor 1)
- ASMT (acetylserotonin O-methyltransferase)
- RPA1 (replication protein A1)
- ARHGAP35 (Rho GTPase activating protein 35)
- RPL18 (ribosomal protein L18)
- EDA (ectodysplasin A)
- TIMM9 (translocase of inner mitochondrial membrane 9)
- COPZ1 (coat protein complex I subunit zeta 1)
- KPNA6 (karyopherin subunit alpha 6)
- CALCRL (calcitonin receptor like receptor)
- RREB1 (ras responsive element binding protein 1)
- REEP4 (receptor accessory protein 4)
- EDA2R (ectodysplasin A2 receptor)
- ESR1 (estrogen receptor 1)
- EN1 (engrailed homeobox 1)
- RFPL2 (ret finger protein like 2)
- GNA15 (G protein subunit alpha 15)

Down-regulated or lower (14):
- AAGAB (alpha and gamma adaptin binding protein)
- ALDH7A1 (aldehyde dehydrogenase 7 family member A1)
- ATF4 (activating transcription factor 4)
- BCAR3 (BCAR3 adaptor protein, NSP family member)
- BECN1 (beclin 1)
- C1orf54 (chromosome 1 open reading frame 54)
- CHD7 (chromodomain helicase DNA binding protein 7)
- DMP1 (dentin matrix acidic phosphoprotein 1)
- DNM2 (dynamin 2)
- HEG1 (heart development protein with EGF like domains 1)
- IL16 (interleukin 16)
- NALF2 (NALCN channel auxiliary factor 2)
- NR4A3 (nuclear receptor subfamily 4 group A member 3)
- PRPF18 (pre-mRNA processing factor 18)
